# Carbamazepine_NCI-H2347

Organism: Homo sapiens
Source: Harmonizome dataset Tahoe Therapeutics Tahoe 100M Perturbation Atlas
Set type: drug perturbation
Association: gene-drug perturbation associations by differential expression of gene following drug perturbation
Measurement: gene expression by RNA-seq

Carbamazepine perturbation in NCI-H2347 cell line (Tahoe Therapeutics)

Increased expression (100):
FN1, PABPC1, MYH9, HSP90AB1, APLP2, CALR, HNRNPA1, PLEC, HNRNPU, PPP1R15A, NPM1, MSN, VEGFA, PTMA, HSP90AA1, TMF1, TPM3, TMSB4X, MYO6, EEF2, PCBP2, IGFBP3, DSPP, G0S2, ARRDC3,
YTHDC1, HSPA8, FLNA, EEF1G, HNRNPA2B1, KRT18, MCL1, CANX, ACTN4, RPL19, UBC, TACSTD2, P4HB, LDHA, EIF4G1, SEMA3B, AKAP13, RPL7, CSNK1A1, CTSB, TSC22D2, RAI14, RNF145, RCOR1, BHLHE40,
SPTBN1, SFTPA2, PRRC2C, CTNNB1, VIM, LAMB3, HNRNPDL, BRD2, DDIT4, CD9, COPA, HDGF, RNF213, LPP, CTTN, FNBP4, RPL3, P4HA1, DNAJC5, HNRNPM, SOD2, ZSWIM6, IRF6, SUPT5H, APP,
SLC2A1, MKRN1, QSOX1, SF3B2, POTEF, ADAM9, SET, GRB10, HUWE1, FLNB, SFPQ, GPBP1, KDM3A, CNN3, CSDE1, TPI1, PDLIM5, MACF1, DUSP5, PRKAR1A, G3BP2, SEC23A, HLA-A, MYL6, HSPA1B

Decreased expression (100):
GAPDH, HSPA5, ACTG1, TPT1, RPL35A, RPL34, TMSB10, DCBLD2, NDRG1, RPS6, RPL23, RPLP1, RPL9, RNF19A, RPS24, RPLP0, ELL2, ERO1A, MDM2, TXNRD1, NAMPT, RPL32, RPL12, RPL30, RPS21,
RACK1, RPS8, ANKRD28, CCNI, SDC4, MT2A, RPL37, RPL38, RPL8, MBOAT2, S100A10, UBE2E2, EFNA5, ISG15, RPS15, RPS19, CD2AP, RUNX1, RPL11, RPS13, SERPINB1, MGST1, TM4SF1, HIF1A, KIAA1217,
RPS23, RPS27A, LOC112694756, SYT1, TMEM263, G2E3, NPEPPS, OSMR, CD55, GNAS, ITGA2, AHNAK, RPS5, KLF7, SEMA3A, TAF1D, NRIP1, FAM3C, S100A9, RPL28, GNA13, ZFR, FHIT, CDK17, EGR1,
GARS1, ATXN1, UQCRB, HMGB1, WSB1, PELI1, RPL31, PARD3, IL6ST, KRT7, RPS29, MATR3, DLG1, DHX9, RPL27, CHMP2B, SMURF2, NPC2, IFI27, RPL26, IFI16, FTH1, ZNF292, NFKBIZ, RPL17-C18orf32
